# NVP-BEP800

Organism: Homo sapiens
Source: Enrichr library Proteomics Drug Atlas 2023
Set type: proteins whose abundance changes after treatment with a compound
Resource: https://www.nature.com/articles/s41587-022-01539-0

Up-regulated or higher (146):
UBQLN1 TMEM263 KIAA1217 SYTL1 ALDH2 PBXIP1 PHLDA3 GLUL HSPA6 COL6A1 P4HA2 VSIR IFIT1 ALDH3B1 SORBS1 RBM47 IRF6 CCN2 SPR PRKAR1A TRIM16 OPTN MICB HIBCH TSPYL2
HSPE1 COX5B F5 CARHSP1 DNAJB1 HSPD1 SULT1A3 PTPRD TFDP2 CDKN1A POFUT2 NUDT9 TP53I3 TRIML2 CLU ERH EFCAB7 ALKBH6 DCDC1 PTOV1 MYT1 TPM4 KMT2B HSPA8 SIVA1
PPID PLIN2 CALM2 STAT2 BAHCC1 FTL GNA12 HSPA1A NPNT SMARCA1 BAG3 CPPED1 PPL MAP2 PDCD4 MIF DNAJA4 AHSA1 MLXIPL LAMC2 FXR1 ZNF148 FAS TSC22D4 SUSD2
CUL9 NUCB1 BID DNAJA1 SRI UQCRB SLC67A1 SULT1A1 PTPRS HSP90AA1 BANF1 ZNF185 KDM5B HSP90AB1 SOD1 HSPB1 ST13 ENOX1 HSPA1L HSBP1 STARD3 SQOR NIBAN1 SNAP23 HSPA4L
HSPA2 PLCL2 TMEM131L TMLHE LAMB3 HSPH1 ANXA1 FUBP1 TRIM2 APP PCBD1 SDHAF4 ATP5PF ELF3 TSPYL1 UBQLN2 TJP3 ALK SNX19 PHLDB3 TPM3 SEMA3C DNAJB2 NUCKS1 TTYH3
SERPINH1 RAB11FIP2 GPX8 AJUBA GFM2 RPE PSAP BCAM NHSL3 CRYZ HIKESHI GOLPH3L CD99 ZNF451 DNAJB4 TIMP2 ENDOV ADGRG6 PTPRF DNAJB5 CLN3

Down-regulated or lower (148):
ABHD15, ADCY3, AEN, AKT1, ALKBH5, ALS2, AP5B1, ARHGEF26, ATAD2, ATAD2B, ATRIP, BARD1, BLM, BRCA1, BRIP1, BRWD1, BSPRY, CASP8AP2, CCNA2, CCNB2, CDC20, CDC7, CDCA7, CDK1, CDK17,
CDK4, CENPI, CENPM, CEP78, CHEK1, CHPF, CHUK, CLK3, CLSPN, CNOT6L, DENND6A, DNA2, DTL, DUSP4, ERBB2, ERBB4, ESCO2, ESRRA, EXO1, FAM111B, FAM120B, FANCA, FANCG, FAR1, FBH1,
FBXL6, FBXO5, FER, FOSL1, FOSL2, FTSJ1, GMNN, GPAT2, GRAMD1A, GRK6, HASPIN, HELLS, HIVEP1, HOXB4, HPS3, HPS5, ID1, INSR, JUNB, KIF18B, KIF20B, KLHL42, LIMK1, LIMK2, LRCH4,
LRR1, LRRC42, MAFF, MAP4K2, MAP4K3, MARCHF7, MASTL, MCM10, MCM9, MELK, MLPH, MYBL2, MYO19, NEK3, NEK4, NLRP2, NR1D1, NR2C1, NUP37, ODC1, ONECUT2, ORC6, PCLAF, PEX6, PHLDA2,
PRKCH, PRR14L, RAD51, RADX, RAF1, RDH10, RECQL4, RIN1, RIPK1, RNGTT, RPS6KB2, RRM2, RRP36, RTEL1, SAPCD2, SATB2, SENP5, SETX, SLBP, SPATA2L, SPRY4, SRRD, STK32C, STK33, STK35,
SYTL3, TGFB1, THAP4, TIFA, TMEM200A, TNFRSF12A, TNFRSF6B, TNK1, TNS4, TRIM27, TRIM39, TRIM47, TRMT44, TTLL4, TYRO3, USP37, WDR45, WDR76, YES1, ZBED4, ZMYM4, ZNF696, ZRANB3
